Organism: Homo sapiens
Source: Harmonizome dataset CM4AI KOLF21J CRISPRi Gene Perturbation Atlas
Set type: gene perturbation
Association: gene-gene perturbation associations by differential expression of gene A following perturbation of gene B
Measurement: gene expression by RNA-seq

Increased expression (231):
STRC, VSTM2L, TNS4, HRH1, KCNJ9, DRP2, SOAT2, ECM1, UTS2, TBC1D28, GH1, NEU4, CMPK2, CD28, TNFSF13, NOG, DNASE1L2, C10orf105, SERTM1, TPBGL, RFX6, GBA3, TXNDC8, SSTR5, UGT1A4,
SLC30A4, PRSS41, SIGLEC9, PCDHB9, GJB5, LRRC53, OR10A4, OSR2, C19orf67, LRRC61, HBZ, CRYGA, IL2RA, LOC102724877, TAS2R13, MPL, GALR2, CCDC38, CRH, SFMBT1, NUGGC, TNFAIP3, OTUD6A, NRROS, LY6G6F,
ZNF556, C9orf152, EDDM3A, TMC2, OR52A5, REELD1, MGAT4D, RSPH4A, CYP4F3, LY6K, GATA2, HNF1A, ZAR1L, FGFBP1, OPN4, PNLIPRP1, GPX5, PROP1, TMA7B, POU2AF2, MAJIN, TEX13C, NFILZ, CIROP, TCIM,
ANGPTL8, H1-6, S100G, CDSN, PTPRC, COXFA4L3, RGS9BP, TBX20, GPR6, DNAJC5B, SLC5A1, USP26, GPR55, DMP1, NXPE4, OLAH, CCR4, NOP10, PRR18, KCNT1, ZAN, REC114, TFEC, PTP4A1, CATSPER3,
NPPB, ITGAD, DRD3, MAB21L2, HKDC1, SPINK9, PRM1, AQP6, AQP4, EXTL1, NXNL1, SHOX2, TSNAXIP1, IL17REL, MBOAT4, CPA2, MORC1, TBPL2, MUC5AC, ISL1, COL6A5, RIIAD1, GJC2, ZNF831, KCNA2,
SERPINB3, SERPINB5, NAT2, SLC38A8, CTSE, RETN, SPHKAP, GFRAL, FGG, CHIT1, LRRC15, SIRPG, PROK1, ZMYND10, PLGLB1, PADI1, LHB, LST1, FGF10, NPAS4, NLRP6, SYTL4, POU3F3, ANXA2R, TRPM2,
SCN3A, IL37, NEUROD4, TCF21, RBP3, DHRS7C, OR6J1, MAPK11, XCR1, PLA2G1B, MMP10, TGM5, C9orf57, CHRNB4, OPRM1, PSMG2, RSBN1L, GPX3, POLR1H, ITGB1BP1, CD36, GOLIM4, TUBGCP6, SH2D4A, PRRG4,
SSH1, GPR176, ITPRIP, MRPL12, YARS2, TAX1BP3, PPP1R10, ACBD3, NAT1, NEIL3, CLDN1, POU5F1B, IER2, SRP72, ASCL2, OR2AG2, VAV1, CCM2L, ESD, PPP2R2C, CAMK2B, STON2, ART1, SLC9B1, NAB2,
EDN1, FNDC8, DIS3L, IFITM1, MYCBP2, HNF4A, CUL4B, ZDHHC5, CAMTA2, NOMO3, PI4K2B, ARIH2, YME1L1, IGFBP5, EIF2AK3, TAF7, RASSF7, KCTD10, WDCP, ASCC1, LRRC9, RPS15, KIAA2013, TXNDC9, FGD3,
RCL1, NPAS2, ACYP1, PHACTR4, CCDC15, ZBBX

Decreased expression (86):
NIPSNAP3B, PTGS1, LRRIQ3, ATP8B4, ZFP57, NUTM2A, FOXN4, DUSP2, TOPORS, AAMP, KCNK13, RASL10A, SLC6A18, LOC390937, SH3RF3, FAM90A1, S100B, HAS1, RPL23A, C7, PAG1, GNA15, FAM209B, CHCT1, ACER1,
P2RX1, CSDC2, TDRD10, CIMIP3, MYADML2, KRT222, TNNC1, TSPAN19, CLRN1, COL6A2, CYFIP1, SYMPK, SYT17, C19orf85, OGT, NABP2, SLK, EFL1, PRPF3, PPL, LOXL3, CCDC30, FAM186B, GNB1, MMP3,
CEP83, MPZL3, CRB2, TUBGCP4, SHANK2, USP50, VSTM2B, EPG5, ZSCAN9, OMG, MAOA, IMMT, DEGS2, PACSIN1, BIK, TMEM222, PARVB, SLC41A1, DOP1A, METAP2, SPAG17, AKR1C3, MRE11, TICRR, SMAD5,
CDK5RAP1, FAN1, ERN1, KANK3, COX7C, TBX6, NTPCR, KCNMB2, KIAA1549L, ZNF496, HYCC1

Gene list: TOLLIP
toll interacting protein. This gene encodes a ubiquitin-binding protein that interacts with several Toll-like receptor (TLR) signaling cascade components. The encoded protein regulates inflammatory signaling and is involved in interleukin-1 receptor trafficking and in the turnover of IL1R-associated kinase. [provided by RefSeq, Aug 2011] (NCBI Entrez Gene Database, 54472)
